Organism: Homo sapiens
Source: Harmonizome dataset Tahoe Therapeutics Tahoe 100M Perturbation Atlas
Set type: drug perturbation
Association: gene-drug perturbation associations by differential expression of gene following drug perturbation
Measurement: gene expression by RNA-seq

Increased expression (100):
PCLO, KCNMA1, XPO1, EGR1, PTCHD4, SLC8A1, LPP, ABL2, INTS6, GPCPD1, MDM2, RIGI, INPP4B, MCL1, NAV1, TENM2, PTMA, MICAL2, NALF1, RAD51B, FOXP1, PLCB1, ATXN1, CSMD3, RNF150,
TEX14, OPHN1, ZNF185, HSPH1, NLGN1, SLC38A2, BRIP1, PCDH11X, AHNAK2, AEBP2, DISC1, SUGCT, VMP1, FOS, RNF213, SLC5A3, ADAM32, TANC2, MKI67, CEP112, BCAS3, ALCAM, RIMS2, ATG10, PDE4D,
ZC3HAV1, SNX29, EEF1A1, GPR176, HIBCH, ANO10, CPNE1, ARRDC3, RFX3, NABP1, SECISBP2, BBS9, NEK11, LRRC23, PPME1, DTNB, ANKS1B, TRMT11, FAT4, GARRE1, KCNQ3, DMXL1, SS18L1, WHRN, TGFB1,
NAALADL2, FMNL2, UBR3, LMNA, STK38, GNG2, LPCAT2, MBD5, IFIT3, STAU2, PXDNL, CNTLN, COL27A1, ZFYVE28, TLK2, ATF3, TNNC1, STAT1, UTRN, VPS13C, DNAJB1, SGK1, ZNF532, TRPM4, STX8

Decreased expression (100):
- GAPDH (glyceraldehyde-3-phosphate dehydrogenase)
- AKAP12 (A-kinase anchoring protein 12)
- DTNA (dystrobrevin alpha)
- VIM (vimentin)
- LSAMP (limbic system associated membrane protein)
- RPS6 (ribosomal protein S6)
- EXT1 (exostosin glycosyltransferase 1)
- FTL (ferritin light chain)
- HSP90B1 (heat shock protein 90 beta family member 1)
- PHACTR1 (phosphatase and actin regulator 1)
- PABPC1 (poly(A) binding protein cytoplasmic 1)
- PLOD2 (procollagen-lysine,2-oxoglutarate 5-dioxygenase 2)
- HSP90AB1 (heat shock protein 90 alpha family class B member 1)
- RPS27A (ribosomal protein S27a)
- RPS12 (ribosomal protein S12)
- ELL2 (elongation factor for RNA polymerase II 2)
- UBC (ubiquitin C)
- EEF2 (eukaryotic translation elongation factor 2)
- GPC6 (glypican 6)
- DSCAM (DS cell adhesion molecule)
- ENKUR (enkurin, TRPC channel interacting protein)
- NAP1L1 (nucleosome assembly protein 1 like 1)
- RPL23 (ribosomal protein L23)
- MYO10 (myosin X)
- GOLGA4 (golgin A4)
- IGF2BP2 (insulin like growth factor 2 mRNA binding protein 2)
- MAPKAP1 (MAPK associated protein 1)
- ADAMTS6 (ADAM metallopeptidase with thrombospondin type 1 motif 6)
- SRGAP1 (SLIT-ROBO Rho GTPase activating protein 1)
- USP34 (ubiquitin specific peptidase 34)
- NPM1 (nucleophosmin 1)
- RUNX1 (RUNX family transcription factor 1)
- KDM3A (lysine demethylase 3A)
- LOC112694756 (uncharaterized LOC112694756)
- MMP12 (matrix metallopeptidase 12)
- UBR5 (ubiquitin protein ligase E3 component n-recognin 5)
- ACTG1 (actin gamma 1)
- ITGB1 (integrin subunit beta 1)
- ERRFI1 (ERBB receptor feedback inhibitor 1)
- STC1 (stanniocalcin 1)
- LIMA1 (LIM domain and actin binding 1)
- PRKG1 (protein kinase cGMP-dependent 1)
- PLEKHA5 (pleckstrin homology domain containing A5)
- BIRC6 (baculoviral IAP repeat containing 6)
- MAP3K20 (mitogen-activated protein kinase kinase kinase 20)
- LIMS1 (LIM zinc finger domain containing 1)
- SPAG9 (sperm associated antigen 9)
- HSPA5 (heat shock protein family A (Hsp70) member 5)
- FGFR1 (fibroblast growth factor receptor 1)
- RPS3 (ribosomal protein S3)
- UGCG (UDP-glucose ceramide glucosyltransferase)
- ANK3 (ankyrin 3)
- RPL37A (ribosomal protein L37a)
- RASSF8 (Ras association domain family member 8)
- JMJD1C (jumonji domain containing 1C)
- PKM (pyruvate kinase M1/2)
- NUP58 (nucleoporin 58)
- PBX3 (PBX homeobox 3)
- P4HA1 (prolyl 4-hydroxylase subunit alpha 1)
- WSB1 (WD repeat and SOCS box containing 1)
- CXCL8 (C-X-C motif chemokine ligand 8)
- EFNA5 (ephrin A5)
- YBX3 (Y-box binding protein 3)
- YES1 (YES proto-oncogene 1, Src family tyrosine kinase)
- CFAP251 (cilia and flagella associated protein 251)
- KTN1 (kinectin 1)
- ANXA2 (annexin A2)
- RPLP1 (ribosomal protein lateral stalk subunit P1)
- ANTXR2 (ANTXR cell adhesion molecule 2)
- PGK1 (phosphoglycerate kinase 1)
- CANX (calnexin)
- RPL12 (ribosomal protein L12)
- EIF4A1 (eukaryotic translation initiation factor 4A1)
- ZFAND3 (zinc finger AN1-type containing 3)
- RPS19 (ribosomal protein S19)
- WDR45B (WD repeat domain 45B)
- RPL8 (ribosomal protein L8)
- KMT2C (lysine methyltransferase 2C)
- ATP13A3 (ATPase 13A3)
- TPT1 (tumor protein, translationally-controlled 1)
- PPP1R12A (protein phosphatase 1 regulatory subunit 12A)
- SLC2A3 (solute carrier family 2 member 3)
- PTK2 (protein tyrosine kinase 2)
- GBE1 (1,4-alpha-glucan branching enzyme 1)
- EIF3A (eukaryotic translation initiation factor 3 subunit A)
- RPL36 (ribosomal protein L36)
- RABGEF1 (RAB guanine nucleotide exchange factor 1)
- PNISR (PNN interacting serine and arginine rich protein)
- MAP2K1 (mitogen-activated protein kinase kinase 1)
- EIF1 (eukaryotic translation initiation factor 1)
- CDK6 (cyclin dependent kinase 6)
- NBAS (NBAS subunit of NRZ tethering complex)
- PRRC2C (proline rich coiled-coil 2C)
- NIPBL (NIPBL cohesin loading factor)
- TXNIP (thioredoxin interacting protein)
- ENO1 (enolase 1)
- RPS8 (ribosomal protein S8)
- RBM25 (RNA binding motif protein 25)
- ZEB1 (zinc finger E-box binding homeobox 1)
- ARID4B (AT-rich interaction domain 4B)

Gene list: Selinexor _LOX-IMVI
Selinexor perturbation in LOX-IMVI cell line (Tahoe Therapeutics)
